BRD-A98378129_-666_HT29_6.0_h_10.0_um
Homo sapiens, Harmonizome dataset LINCS L1000 CMAP Signatures of Differentially Expressed Genes for Small Molecules

Set type: small molecule perturbation
Association: gene-small molecule associations by differential expression of gene following small molecule perturbation
Measurement: gene expression by L1000 assay

Increased expression (19):
- AKR1C1 (aldo-keto reductase family 1 member C1)
- AKR1C2 (aldo-keto reductase family 1 member C2)
- ANK3 (ankyrin 3)
- ARPP19 (cAMP regulated phosphoprotein 19)
- BAX (BCL2 associated X, apoptosis regulator)
- DDIT4 (DNA damage inducible transcript 4)
- GCLC (glutamate-cysteine ligase catalytic subunit)
- GCLM (glutamate-cysteine ligase modifier subunit)
- HMOX1 (heme oxygenase 1)
- KIF14 (kinesin family member 14)
- MET (MET proto-oncogene, receptor tyrosine kinase)
- NAMPT (nicotinamide phosphoribosyltransferase)
- NQO1 (NAD(P)H quinone dehydrogenase 1)
- PRDX4 (peroxiredoxin 4)
- RAD23B (RAD23 nucleotide excision repair protein B)
- SFRP4 (secreted frizzled related protein 4)
- SLC39A14 (solute carrier family 39 member 14)
- SLC7A11 (solute carrier family 7 member 11)
- TNFRSF10B (TNF receptor superfamily member 10b)

Decreased expression (11):
BPHL, COL6A1, COL6A2, CYP4B1, DACH1, DHRS2, DLK1, FOS, IDH2, MCOLN1, NPTX2
